Silenced gene: SMPDL3B
Species: Homo sapiens
Database: CM4AI KOLF21J CRISPRi Gene Perturbation Atlas, Harmonizome

Up-regulated genes (239):
ABCC9, ABCF2, ABRA, ADAM28, ADGRF1, AKAP1, ANGPTL3, APOBEC3H, APOL1, APOL5, ARHGAP20, ARL8A, ARPP21, ASAH2, ASB12, BANF2, BARX2, BHLHA15, BLOC1S6, BORCS6, BSND, C11orf91, C17orf107, C19orf85, C1orf105,
C1QTNF9, C3orf18, C5AR2, C8orf89, CAPN11, CARD18, CARS1, CBFA2T3, CDCP2, CDH22, CENPQ, CEP295NL, CGB7, CIMIP3, CLEC6A, CLIP4, CLXN, CNST, COX6A2, COX8C, CSDC2, CTRL, CUX1, CXCL16, DCX,
DMTN, DOCK1, DUSP29, EBF4, EFHB, EFHD1, ELFN2, ENDOU, FAM151B, FAM187B, FAM246C, FAM53C, FCAR, FGL2, FOXD3, FPR1, FUT3, GAB1, GAD2, GATA3, GBA3, GBX1, GLG1, GNB1L, GP1BB,
GPALPP1, GPR150, GSC2, H2BC17, HCFC1, HCRTR2, HCST, HEPACAM, HES6, HES7, HHLA2, HLF, HMGCLL1, HPR, HSD11B1, HSD3B7, HSPB2, HTR1E, HYAL4, HYKK, IER5L, IGFBP7, IL10RB, ISLR2, KCNJ4,
KIAA1671, KISS1, KLK15, KPNA4, KRTDAP, LGALS12, LHB, LIMS2, LIX1L, LMOD3, LRRC43, LRRN4, LRRN4CL, LRTM2, LURAP1L, MAB21L1, MAJIN, MET, MINDY2, MMP12, MRGPRX3, MTNR1B, MUC20, MVD, MYADML2,
NACA2, NBPF11, NCR1, NDRG4, NFKBIZ, NMRK2, NUP62, NWD1, NXPE1, OIT3, OPN5, OPRK1, OR10AG1, OR14A2, OR1R1, OR2J3, OR56B2, OR8A1, OTULINL, OXCT1, PADI1, PAGE2, PAX5, PAX6, PCDHA2,
PCDHA3, PCDHA9, PCDHGA9, PCNX3, PEAR1, PEX26, PGAP4, PGR, PLIN1, PNMA5, PNN, PNPLA1, PPP1R14D, PPP1R27, PPP6R2, PRR20G, PRRC2B, PRSS37, PSD2, PSORS1C2, PTPRT, RAB17, RAG2, RASSF10, RECQL,
RGPD3, RGSL1, RLBP1, RNF148, RNPEPL1, RPL27, RPS16, RSPO3, S100A5, SAMD9, SBK3, SDR9C7, SECTM1, SERPINB5, SGCD, SGPP2, SKI, SLC10A5, SLC17A5, SLC25A21, SLC26A9, SLC34A1, SLC61A1, SMIM32, SMYD4,
SNCB, SNTN, SOWAHB, SPATA24, SPEF2, SSX5, STEAP4, STING1, STRC, SYT4, TAF7L, TBC1D3I, TBX15, TDRKH, TMC3, TMEM229A, TMIGD3, TMPPE, TMPRSS11F, TNFSF18, TPH1, TPTE, TRIM54, TRPM5, TRPV5,
TSPAN1, TSPAN16, TTLL4, UFSP1, UPK3A, VNN1, VXN, WDFY4, WRNIP1, ZBTB47, ZNF14, ZNF324B, ZNF492, ZNF676
